ZNF831
Homo sapiens, CM4AI KOLF21J CRISPRi Gene Perturbation Atlas, Harmonizome

Up-regulated genes (257):
ABCA13, ABHD16A, ACTL7A, ADAMTSL5, ADAT3, ADGB, ADRB2, AGTR1, AJM1, AKIRIN1, AKIRIN2, AKNAD1, ALOXE3, AMDHD1, ANGPTL3, ANKMY2, ANKRD20A1, ANP32A, ANXA8, APBB1IP, APEH, APOBEC3G, APOBEC4, ARHGAP25, ARMS2,
ARRDC1, ARX, ASCL2, ATOH1, ATP6V0D2, BABAM1, BBOX1, BCL6, BUB1B, C1QL2, C6orf118, C9orf57, CALCA, CALML6, CBLIF, CBLN3, CCDC38, CD163L1, CD244, CD80, CDCP2, CDH26, CDHR4, CENPQ, CEP135,
CFAP107, CFAP157, CFAP61, CGB2, CHMP4A, CHMP5, CHST15, CIMIP3, CIROZ, CLDN14, CLDN22, CLEC14A, CLEC4D, CMPK2, CNTFR, COL15A1, COL6A5, COPS3, COX6A2, COX7A2L, CPLX1, CPN2, CRX, CSF1R, CST7,
CTNNBIP1, CXCL13, CXorf65, CZIB, DIO1, DIXDC1, DRP2, DSG2, DUSP19, ELMOD1, ELOB, FAM221B, FAM90A11, FIMP1, FXYD2, GALR2, GATA6, GDPD4, GFAP, GFPT1, GHR, GJB4, GLYAT, GNB2, GOLGA6C,
GPD1, GPR101, GPR21, GPR35, GPR83, GSTA1, H2BC3, H4C14, HAPLN2, HES2, HHEX, HIF1AN, HMX3, HRAS, HS6ST2, HSPD1, IFITM2, IFT80, IL10RA, IL40, IMP4, IMPG1, INHBC, INSYN2B, IRF8,
ITGBL1, ITPRIPL2, IVD, KCNA1, KCNJ6, KCNS1, KIF21B, KIF4B, KLC1, KLHL4, KLK3, KLK4, LAMP5, LCLAT1, LCN12, LGALS9, LOC124903372, LRRC46, LRRN4CL, MAGEB1, MDFIC2, MEOX1, MFAP5, MGAM, MIA,
MMP12, MPHOSPH8, MTRF1, MUCL1, MYLK2, MYOT, NAP1L1, NCKAP5L, NCOR1, NIBAN3, NKPD1, NKX6-1, NLRP7, NOAZFP, NR2F2, NT5C3B, NT5E, OPTC, OR10G3, OR2A42, PCDHB1, PCDHGB1, PCDHGB5, PDC, PDZD9,
PEAK3, PGA5, PGAP3, PJA2, PLD6, PNLIPRP2, POLR1C, PRDM1, PROZ, PRR29, PTK6, PTPN7, PTPRH, RAB39B, RASGRF1, RBP4, RFPL2, RFPL3, RHEX, RHOU, RNASE1, RPS6KB1, RRAGA, RSPO1, RTN4RL1,
RXFP2, SBDS, SCART1, SDC4, SERPINA11, SERPINB12, SHE, SHISAL2B, SLC12A3, SLC18A1, SLC26A4, SLC2A5, SLC38A3, SLC6A13, SLFN14, SMIM31, SNCB, SNW1, SPAG6, SPATA46, SPINK9, SPINT3, SRPK3, SSBP3, ST6GALNAC1,
TAFA5, TEX101, TEX38, TIMM50, TLE2, TMEFF2, TMEM100, TMEM243, TMEM71, TMPRSS15, TNR, TPH1, TRIM55, TRIM63, TRIM7, TRPC5OS, TRPV5, TTC24, TTLL9, TUBB1, TXNL4A, UBA7, UBE2U, UHMK1, UMOD,
UMODL1, YY1AP1, ZAP70, ZFP92, ZMYND10, ZNF345, ZNF491
